# CPC006 SKMEL28 6H-ym-155-0.31

Organism: Homo sapiens
Source: Enrichr library LINCS L1000 Chem Pert
Set type: genes differentially expressed after treatment with a drug or compound
Resource: https://clue.io/

Up-regulated or higher (147):
AP2S1, BAP1, KNL1, ERG, LGALS4, PNLIPRP2, CACNG4, MYOZ2, UBQLN2, PCGF2, COPZ2, MAP3K7, C11orf71, ZNF821, LINC00115, LDAH, NR2F6, RAC2, ZWINT, ST3GAL6, LAP3, ATP5F1D, ITPR1, APOOL, ZXDB,
PPIL2, WASHC3, DLEC1, ATP1A1, RAP2A, CD44, JMJD6, CCL25, ABCA5, PRAF2, AKR1C1, CARMIL1, NABP1, EPOR, CACNG5, BZW1, SMNDC1, P4HTM, URI1, HBB, H4C4, DYNC1LI2, ZWILCH, ARID1A, NAXD,
C5, HNF4G, ASPA, DBP, GLI2, LRPAP1, DGCR11, CCKBR, BCL10, PMVK, DBH, CBFA2T2, GABRB3, ARL6IP1, EZH2, BCKDK, SPACA9, PMP22, ATP11A, FGF5, EDEM3, ARFGAP1, SORBS3, RSRP1, BIN2,
ZC3H7B, CCDC59, PKIG, ATP2B1, EPS8, CHMP4A, POLD4, ITGB3, ZXDC, CEP76, BCLAF1, AQP1, NR0B2, ATP2B3, APPBP2, KDM4A, LIMCH1, AKR1B1, TBC1D1, DTNA, DCUN1D4, EN1, REEP5, ABCA6, SH3BP5,
DPYSL3, ADRA2A, CCR9, ADCY2, ZSCAN5A, ARHGAP33, HNRNPAB, CPA2, MFNG, SIRT3, DHRS7, CALU, CLEC16A, NPBWR2, CNPY2, DSG2, AMDHD2, ZNF83, COL1A1, FBXL12, NOX4, PKP3, EIF1AX, NOS3, CEP72,
CHD8, UBE2C, PRCP, BTF3P11, CHMP1B, HOMER2, APOE, PSMD10, ASIC2, HNRNPF, ATP2C1, ARHGAP35, CCND1, PTK2B, FDFT1, ZSWIM1, SYNGR3, NOTCH1, OR10H2, UTP14A, CORO1A, EPS15

Down-regulated or lower (49):
BLVRA PTPRO DHTKD1 CAMK2B SEC61A2 CDK16 CPNE6 CDKN1C LYRM1 KLHL22 ATXN7L1 B4GALT7 CCDC40 GUF1 CDC42 IL21R GPR135 ATP8B2 BLOC1S1 ECEL1 QPCT IGSF3 SDHAF3 PPP2R3C HESX1
BLNK ADCY2 CHIC2 CALM1 CD8A PPP2R5D CCDC33 RPAP1 GPRASP3 KAZALD1 CTNND1 PGRMC1 HNRNPH2 CDK10 ARPC2 ATXN1 PCM1 ATP5MG CDC5L SNTB2 CWC25 OXCT1 NOL3 TSNAXIP1
